Trimetrexate_SNU-423
Homo sapiens, Harmonizome dataset Tahoe Therapeutics Tahoe 100M Perturbation Atlas

Trimetrexate perturbation in SNU-423 cell line (Tahoe Therapeutics)

Set type: drug perturbation
Association: gene-drug perturbation associations by differential expression of gene following drug perturbation
Measurement: gene expression by RNA-seq

Increased expression (100):
- AKAP12 (A-kinase anchoring protein 12)
- DCBLD2 (discoidin, CUB and LCCL domain containing 2)
- VEGFA (vascular endothelial growth factor A)
- RPS6 (ribosomal protein S6)
- MT2A (metallothionein 2A)
- VMP1 (vacuole membrane protein 1)
- HSP90AB1 (heat shock protein 90 alpha family class B member 1)
- MYOF (myoferlin)
- BICC1 (BicC family RNA binding protein 1)
- ZSWIM6 (zinc finger SWIM-type containing 6)
- KYNU (kynureninase)
- HIVEP2 (HIVEP zinc finger 2)
- FNDC3B (fibronectin type III domain containing 3B)
- ATXN1 (ataxin 1)
- RUNX1 (RUNX family transcription factor 1)
- RPS12 (ribosomal protein S12)
- TRIO (trio Rho guanine nucleotide exchange factor)
- SMYD3 (SET and MYND domain containing 3)
- UGCG (UDP-glucose ceramide glucosyltransferase)
- DST (dystonin)
- GBE1 (1,4-alpha-glucan branching enzyme 1)
- ITGA2 (integrin subunit alpha 2)
- PRELID2 (PRELI domain containing 2)
- EEF1A1 (eukaryotic translation elongation factor 1 alpha 1)
- HDAC9 (histone deacetylase 9)
- MBNL1 (muscleblind like splicing regulator 1)
- SMAD3 (SMAD family member 3)
- ETS1 (ETS proto-oncogene 1, transcription factor)
- ZNF292 (zinc finger protein 292)
- JMJD1C (jumonji domain containing 1C)
- NEDD4L (NEDD4 like E3 ubiquitin protein ligase)
- ZBTB38 (zinc finger and BTB domain containing 38)
- USP9X (ubiquitin specific peptidase 9 X-linked)
- RPS2 (ribosomal protein S2)
- FNIP1 (folliculin interacting protein 1)
- KCNMA1 (potassium calcium-activated channel subfamily M alpha 1)
- COL6A3 (collagen type VI alpha 3 chain)
- PLOD2 (procollagen-lysine,2-oxoglutarate 5-dioxygenase 2)
- ABCA1 (ATP binding cassette subfamily A member 1)
- NRIP1 (nuclear receptor interacting protein 1)
- EEF1G (eukaryotic translation elongation factor 1 gamma)
- TBC1D8 (TBC1 domain family member 8)
- SLC35F3 (solute carrier family 35 member F3)
- CTNNB1 (catenin beta 1)
- TGM2 (transglutaminase 2)
- ANO6 (anoctamin 6)
- LAMC1 (laminin subunit gamma 1)
- NAV2 (neuron navigator 2)
- SIPA1L1 (signal induced proliferation associated 1 like 1)
- CDK19 (cyclin dependent kinase 19)
- APLP2 (amyloid beta precursor like protein 2)
- ASAP1 (ArfGAP with SH3 domain, ankyrin repeat and PH domain 1)
- CD44 (CD44 molecule (IN blood group))
- SPTBN1 (spectrin beta, non-erythrocytic 1)
- ELL2 (elongation factor for RNA polymerase II 2)
- YWHAZ (tyrosine 3-monooxygenase/tryptophan 5-monooxygenase activation protein zeta)
- PICALM (phosphatidylinositol binding clathrin assembly protein)
- EXT1 (exostosin glycosyltransferase 1)
- KLF12 (KLF transcription factor 12)
- WWTR1 (WW domain containing transcription regulator 1)
- AHR (aryl hydrocarbon receptor)
- RPS17 (ribosomal protein S17)
- MAML2 (mastermind like transcriptional coactivator 2)
- SEPTIN9 (septin 9)
- EFNA5 (ephrin A5)
- GLIS3 (GLIS family zinc finger 3)
- EIF4G2 (eukaryotic translation initiation factor 4 gamma 2)
- MBNL2 (muscleblind like splicing regulator 2)
- ANKRD11 (ankyrin repeat domain 11)
- GOLGA4 (golgin A4)
- SYNE2 (spectrin repeat containing nuclear envelope protein 2)
- HMGA2 (high mobility group AT-hook 2)
- NFAT5 (nuclear factor of activated T cells 5)
- AKAP13 (A-kinase anchoring protein 13)
- EPB41L2 (erythrocyte membrane protein band 4.1 like 2)
- UACA (uveal autoantigen with coiled-coil domains and ankyrin repeats)
- SHB (SH2 domain containing adaptor protein B)
- RPS3 (ribosomal protein S3)
- TMEM132D (transmembrane protein 132D)
- ATP2B1 (ATPase plasma membrane Ca2+ transporting 1)
- KMT2E (lysine methyltransferase 2E (inactive))
- PPP1R15A (protein phosphatase 1 regulatory subunit 15A)
- KMT2C (lysine methyltransferase 2C)
- MCTP1 (multiple C2 and transmembrane domain containing 1)
- SVIL (supervillin)
- RPS6KA3 (ribosomal protein S6 kinase A3)
- UBA6 (ubiquitin like modifier activating enzyme 6)
- PPFIBP1 (PPFIB scaffold protein 1)
- GOLGB1 (golgin B1)
- PTPRK (protein tyrosine phosphatase receptor type K)
- YWHAG (tyrosine 3-monooxygenase/tryptophan 5-monooxygenase activation protein gamma)
- PHLDB2 (pleckstrin homology like domain family B member 2)
- ESYT2 (extended synaptotagmin 2)
- VPS13B (vacuolar protein sorting 13 homolog B)
- RBFOX2 (RNA binding fox-1 homolog 2)
- PACS1 (phosphofurin acidic cluster sorting protein 1)
- NHS (NHS actin remodeling regulator)
- CORO1C (coronin 1C)
- EGFR (epidermal growth factor receptor)
- PDE10A (phosphodiesterase 10A)

Decreased expression (100):
VIM, HLA-B, TPT1, MARCKS, IFIT3, ADM, IER3, FTL, LDHA, IGFBP3, PGK1, ZMYND8, FN1, RPL35A, IFI6, IFI16, HLA-E, HSP90B1, CTSD, SPARC, B2M, TPM4, VDAC1, EIF1, SFRP1,
BTG1, GAPDH, RIGI, KPNB1, IFIT2, PNRC1, HLA-A, ACTG1, NDRG1, ITGB1, IFITM1, PARP14, STAT1, RPS24, ANXA2, PTMA, IFIH1, SP100, SFTPA2, PABPC1, PAPPA, SCD, LOX, UBC, COL1A1,
BASP1, IFITM3, EIF2AK2, IRF2BP2, KDM3A, ZNFX1, TGFBI, WSB1, ARPC2, RPL11, EGR1, CD63, TUBB, ARL4C, HMGA1, CD164, P4HA2, RNF213, COL1A2, KLHL5, SEPTIN7, KRT19, BACE2, LOC102724023, RBMS3,
CTSB, TMSB10, RTN4, H3-3B, SLC16A3, MX1, WDFY1, KHDRBS1, ENO2, SCGB1D1, PMP22, PLIN2, CALR, ENO1, NUCKS1, TUBA1C, LMNA, ARFGEF3, TRIM22, GRIN2A, RPL19, WDR45B, RPS13, TCEAL9, TNFSF10
